Organism: Homo sapiens
Source: Harmonizome dataset NIBR DRUG-seq U2OS MoA Box Gene Expression Profiles
Set type: drug perturbation
Association: gene-drug perturbation associations by differential expression of gene following drug perturbation
Measurement: gene expression by RNA-seq

Increased expression (49):
- TIMM8B (translocase of inner mitochondrial membrane 8 homolog B)
- DHRS2 (dehydrogenase/reductase 2)
- MT2A (metallothionein 2A)
- POLR2L (RNA polymerase II, I and III subunit L)
- RPS3 (ribosomal protein S3)
- TUBB4B (tubulin beta 4B class IVb)
- ANXA2 (annexin A2)
- TPM2 (tropomyosin 2)
- RPL28 (ribosomal protein L28)
- RPL34 (ribosomal protein L34)
- TMSB10 (thymosin beta 10)
- MT1E (metallothionein 1E)
- TIMP1 (TIMP metallopeptidase inhibitor 1)
- LAGE3 (L antigen family member 3)
- UBB (ubiquitin B)
- DCXR (dicarbonyl and L-xylulose reductase)
- GAPDH (glyceraldehyde-3-phosphate dehydrogenase)
- LOC112694756 (uncharaterized LOC112694756)
- TUBB2A (tubulin beta 2A class IIa)
- GSTZ1 (glutathione S-transferase zeta 1)
- ELOB (elongin B)
- RPS5 (ribosomal protein S5)
- TAS2R14 (taste 2 receptor member 14)
- RPLP2 (ribosomal protein lateral stalk subunit P2)
- UBL5 (ubiquitin like 5)
- UBA52 (ubiquitin A-52 residue ribosomal protein fusion product 1)
- LGALS1 (galectin 1)
- ANAPC16 (anaphase promoting complex subunit 16)
- COX5B (cytochrome c oxidase subunit 5B)
- RPL37A (ribosomal protein L37a)
- MRPL14 (mitochondrial ribosomal protein L14)
- GPX4 (glutathione peroxidase 4)
- RPS21 (ribosomal protein S21)
- SLC6A3 (solute carrier family 6 member 3)
- RPL8 (ribosomal protein L8)
- RPL36 (ribosomal protein L36)
- RNASEH2C (ribonuclease H2 subunit C)
- SF3B5 (splicing factor 3b subunit 5)
- TBCB (tubulin folding cofactor B)
- RPS15A (ribosomal protein S15a)
- NANS (N-acetylneuraminate synthase)
- NAA38 (N-alpha-acetyltransferase 38, NatC auxiliary subunit)
- SDC4 (syndecan 4)
- RPS10 (ribosomal protein S10)
- MIEN1 (migration and invasion enhancer 1)
- MRPL54 (mitochondrial ribosomal protein L54)
- PGK1 (phosphoglycerate kinase 1)
- RUVBL2 (RuvB like AAA ATPase 2)
- NDUFB7 (NADH:ubiquinone oxidoreductase subunit B7)

Decreased expression (18):
ID1, MAB21L4, PDLIM1, CAV1, KRT15, KCNN4, CXCL14, KRTAP2-3, CALB2, SLF2, FAT1, PAM16, ITGB5, LRRC8A, CCDC80, ANXA3, SMIM29, PLK2

Set: CB-55-AK76_0.01uM
Dose=0.01uM, Nvs-bet-1, Bromodomain inhibitor targeting BRD2, BRD3, BRD4 (Novartis, 86294693)
Link: https://pubchem.ncbi.nlm.nih.gov/compound/86294693
